Set: AC-76-BB02_0.01uM
Species: Homo sapiens
Database: Harmonizome dataset NIBR DRUG-seq U2OS MoA Box Gene Expression Profiles
Description: Dose=0.01uM, 4-(4-Fluorophenyl)-5-(pyridin-4-yl)-1H-imidazole, p38alpha MAPK Inhibitors;Non-Steroidal Antiinflammatory Drugs targeting MAPK14 (Novartis, 667570)
Link: https://pubchem.ncbi.nlm.nih.gov/compound/667570
Set type: drug perturbation
Association: gene-drug perturbation associations by differential expression of gene following drug perturbation
Measurement: gene expression by RNA-seq

Increased expression (3):
- RPS15A (ribosomal protein S15a)
- RPS3 (ribosomal protein S3)
- RNF181 (ring finger protein 181)

Decreased expression (4):
PLPP4, TMEM200C, ZC3HC1, TNFSF9
